Gene set: CRCGN015_HEPG2_48H:D08
Species: Homo sapiens
Database: Harmonizome dataset Carcinogenome Chemical Perturbation Carcinogenicity Signatures
Description: 2,4-dinitrotoluene 33.32 um perturbation at 48 h in HEPG2 (Carcinogenome)
Set type: small molecule perturbation
Association: gene-small molecule perturbation associations by differential expression of gene following small molecule perturbation
Measurement: gene expression by L1000 assay

Increased expression (10):
PLSCR3, SLC27A3, SNX11, DYRK3, SLC75A1, TPGS1, MYNN, RNPS1, ZC3H7A, CNBP

Decreased expression (7):
S100P, HACD3, COG2, TM9SF3, AGL, QPCT, DUSP5
